# myosmine-3737

Organism: Homo sapiens
Source: Harmonizome dataset CMAP Signatures of Differentially Expressed Genes for Small Molecules
Set type: small molecule perturbation
Association: gene-small molecule associations by differential expression of gene following small molecule perturbation
Measurement: gene expression by microarray

Increased expression (100):
AAGAB, ABCC6, ACOXL, ADAM22, ATP2A3, BBC3, BLTP1, BMP10, BTF3P11, C11orf16, CCDC177, CCPG1, CD40, CD58, CDC25C, CFAP70, CHM, CLBA1, CLCN4, CLDN11, CXCR4, CYP2B7P, DDX51, DKFZP434C153, DNAJB12,
DTNA, EMP1, ENTPD1, EPM2A, FBXW10B, GK, GNG3, GPD2, GRIK5, GRM7, H2AC4, H3C11, HAND1, HBE1, HCG4B, HTR3A, IGF1R, IL11, ITGA4, JADE2, KAT8, KCNIP1, KCNJ5, KDM4C, KIDINS220,
KIF1A, KRT17, LDHC, LIMK2, LTBP4, MEF2D, MLLT3, NAG18, NAV3, NDRG2, NRP2, ONECUT2, ORAI2, OSBP2, OVOL1, PAWR, PDCD2, PDE2A, PGGHG, PHF3, PICALM, PMFBP1, POU2F3, PRKCA, PTGER3,
PTGS1, RAB6B, RABEP1, RAD52, RANBP1, RECQL5, RHAG, RNF146, RPL35A, SCN3B, SEMA5A, SERHL2, SLAMF7, SLC4A8, SSX3, SYCE1L, SYT5, TAF6L, TBL1Y, TJAP1, TMOD1, TRPC5, TUBA3C, UBR4, ZNF783

Decreased expression (98):
CD79B ELSPBP1 TBC1D2 TPRA1 CHAC1 AGPAT4 SH3TC1 CGREF1 SLC3A1 TRIM25 SYNE3 MED9 CHRNA6 YIF1B FGF1 PIN1P1 ZNF222 HERC6 THRAP3 C3 C5 IFNA14 BAX HOXA1 RHBDD3
CNIH3 LOC257152 RAB36 EGR2 DPF3 CEP41 TXK PRSS53 TRPV6 TNKS2 ARPIN CINP NEK11 SPIDR ADGRB2 MC1R ALDH3A1 CNTN1 IFI44L PLEKHG6 C1orf105 H1-0 RNF121 PMCHL1 SDC3
PRAMEF10 ICAM4 C1orf54 RPRM LMTK1 HIRA NID2 VGLL3 KRT4 COL16A1 KIRREL1 PIGQ MAGEA5P BTF3P12 APH1A IFT54 SYNGR3 SLC39A1 PPP3R1 HMOX1 DENND2D AIPL1 H2BC14 ARHGAP22 EEF2KMT
KLF3 CAMK4 WDR62 LOC202181 SIX3 EYA4 NPFFR1 JAM3 ZNF268 KCNS1 HSD17B1 PID1 PPP1R3C ZNF749 CCDC7 ELAVL3 LPAR3 TRAC ADAMTS12 KIFC1 LMCD1 PGLYRP4 MED31
